Organism: Mus musculus
Source: Enrichr library HDSigDB Mouse 2021
Set type: gene signatures collected for Huntington's disease research
Resource: https://www.hdinhd.org/

Genes (286):
Aatf, Acad8, Acbd4, Acsf3, Acy3, Adhfe1, Afmid, Agrp, Ahsp, Ajuba, Akr1b7, Aldh5a1, Alg11, Anks3, Apoc2l, Armcx6, Arrdc2, Atat1, Auh, Bcam, Bend6, Bet1l, Calml4, Capg, Cbx8,
Ccdc122, Ccdc159, Cd300lb, Cd74, Cdin1, Cdkn1c, Cela1, Cfd, Chchd2, Chchd2l2, Chkb, Chpt1, Cibar2, Cirbp, Ckb, Clcnkb, Clk1, Clk4, Clstn1, Clu, Cnpy4, Coasy, Col4a1, Col5a1, Creld2,
Crybb2, Crym, Csad, Cyb5b, Cybc1, Dap, Derl3, Dhrs11, Dll4, Dlx3, Dok1, Dpep3, Drc4, Ece2, Ech1, Eci1, Efemp2, Eno3, Enoph1, Ephx1, Fahd2a, Fam3a, Fastk, Fbxl20, Fbxo36,
Fbxo8, Fetub, Fez1, Fkbp14, Fkbp7, Gabarapl1, Gadd45a, Galm, Gamt, Gcdh, Gipr, Gmppb, Gnb3, Golm1, Gpld1, Gpx8, Grhpr, Gsta13, Gstm2, Gstm5, Gstm7, Habp4, Hadhb, Hapln2, Hcst,
Hibadh, Hoga1, Hoxd4, Hpca, Htatip2, Htra2, Htra4, Hyal1, Iffo1, Ifi44l, Ifitm1, Ifitm2, Ifnar1, Ift80, Igfbp6, Ing3, Ing4, Irf3, Isl1, Itfg2, Itga7, Izumo4, Kash5, Kazald1, Kcnab3,
Kcnip3, Kiss1r, Klhdc8b, Klhl35, L3hypdh, Lancl1, Lcmt1, Ldhb, Loxl3, Lpxn, Lrrc52, Macrod1, Mapk13, Mat2b, Mau2, Mccc2, Mcub, Mical2, Mipol1, Morn2, Mpnd, Mrm1, Mrpl4, Msra, Mss51,
Mterf4, Mturn, Mtus2, Mus81, Myo1a, Napa, Nfyb, Ngly1, Niban3, Nit1, Nmrk1, Nol3, Npepl1, Nrbp2, Nrn1, Nrn1l, Nudt17, Nudt6, Nudt8, Ormdl2, Osgin1, P2rx2, P3h3, Paox, Pced1a,
Pcolce, Pcolce2, Pdlim4, Pip5kl1, Pithd1, Pla2g2c, Pmm1, Pnck, Ppip5k2, Ppm1j, Prdx5, Prkn, Proca1, Prodh, Prpf38b, Pxmp4, Qdpr, Rab26, Rab3d, Rab7b, Rabac1, Rad52, Rasl11a, Rcn3, Rec8,
Rem2, Rflnb, Rgs11, Rgs13, Rhbdl1, Rit1, Rnf207, Rps6ka5, Rpusd3, Rsph9, Rsrp1, S100a16, Sbds, Scg5, Scgb1c1, Sdc2, Selenos, Septin10, Serpinf1, Serpini1, Sfxn5, Sgce, Sgk1, Sgms2, Sh2d5,
Sh3bgr, Shox2, Sil1, Sirt3, Sirt4, Slc25a26, Slc2a4, Slc33a2, Slc35d2, Slc50a1, Slu7, Smpd5, Snai2, Sncg, Snx32, Spaca6, Sparc, Spidr, Ssc4d, Sspn, Stap2, Stk38l, Styxl1, Sytl1, Tango2,
Tapbpl, Tax1bp3, Tcea3, Tcta, Tekt4, Tesl2, Tesmin, Thnsl2, Tmbim1, Tmem176a, Tmem176b, Tmem179b, Tmem205, Tmem218, Tmem220, Tmem38a, Tmem54, Tnnc2, Trappc6a, Trmu, Tsc22d3, Ttll9, Twf2, Txlna, Txnip,
Ubiad1, Usp18, Vnn1, Wdr45, Wfdc1, Wfdc6a, Wif1, Yipf2, Ypel3, Ypel4, Zdhhc1

Set: Genes Up-Regulated In PC12 Htt-Q74 Vs PC12 Htt-Q23 Upon 120 H Of Induction PMID28499347
Study: PMID:28499347
